Gene list: doxepin-2384
Species: Homo sapiens
Database: Harmonizome dataset CMAP Signatures of Differentially Expressed Genes for Small Molecules
Set type: small molecule perturbation
Association: gene-small molecule associations by differential expression of gene following small molecule perturbation
Measurement: gene expression by microarray

Increased expression (98):
ADD2, ALDH3B1, ANKRD13C-DT, APOE, ARRB2, B3GALNT1, BRF1, CCZ1B, CD24, CD59, CDHR2, CDKN1A, CHRNB2, CLEC3B, COPZ2, CTNNA1, CYP2A6, DGCR2, DGCR8, DHX34, DOLK, EGR1, EIF5A2, ENDOD1, FAM3A,
FBXO40, FOXG1, FUT2, GABRA4, GBP2, GLIPR1, GP6, GPD2, HEXIM1, HFE, HOMER3, HOXA1, HOXA4, HOXD9, HTR4, ICA1, ICOSLG, IGHG1, INHBA, INPP5K, KDM4B, KLF3, KLHL36, L3MBTL1, MAP3K12,
MAPK8, MAPT, MATN1, MCOLN1, MDM2, MINDY2, MST1, NCLN, NUDT13, PAIP2B, PCSK1N, PDE4D, PDLIM2, PHC1, PLA2G7, PLP1, PRDM1, PRELID3A, PTPN2, PYGB, QSER1, RASAL2, RBKS, RMND5A, RPL13P5,
RTL8A, RUNX1, RXRB, SAMD4A, SHFL, SIGLEC7, SLC48A1, SOS2, SRR, SSBP2, STS, STX1A, STX5, THRB, TNFRSF12A, TSC22D4, ZFTRAF1, ZNF185, ZNF287, ZNF34, ZNF500, ZNF510, ZSCAN18

Decreased expression (100):
ABTB2, ADTRP, ALDOC, ALPK1, ALS2CL, ANKRD36, APOBR, APOL6, ARHGAP10, ARHGAP12, ASH1L, ASPN, ATP8B2, BAHD1, BBOF1, BHLHE41, C14orf93, CAPN5, CCDC85C, CCNT1, CD70, CDA, CIC, CIDEC, CLCF1,
CNPY4, COLEC10, CRYL1, DDN, DENND2D, DGAT1, DYRK3, EEIG1, EML4, ERCC4, FAM204A, GALT, GBF1, GPR27, H2AC14, IFT46, INF2, KLF1, KLHL26, L2HGDH, LAIR2, LIN7B, LINC00597, LRP2, LTBP2,
MCMBP, MED15, MEGF8, MLC1, MPP3, MTG1, MTNAP1, MXD3, NAA80, NCS1, NPFFR1, OR7E47P, PDZD7, PHKG2, PIGL, PLCB3, PLOD1, PODXL2, PPP1R3C, PRKG2, RAB11FIP5, RAB3IL1, RABL6, RGP1, RNF31,
S1PR4, SHARPIN, SLC22A14, SLC44A1, SNAPC2, SPACA9, SPATS2, STEAP3, STUM, STXBP1, TET3, TM7SF2, TMC7, TMEM187, TMEM209, TMOD3, TMUB2, TRPV1, TSPAN5, TUT1, WARS2, ZC2HC1A, ZNF350, ZNF354A, ZNF552
